# CPC012 ASC 24H-BRD-K72238567-10.0

Organism: Homo sapiens
Source: Enrichr library LINCS L1000 Chem Pert
Set type: genes differentially expressed after treatment with a drug or compound
Resource: https://clue.io/

Up-regulated or higher (71):
- ITGA2B (integrin subunit alpha 2b)
- PPIA (peptidylprolyl isomerase A)
- TFCP2 (transcription factor CP2)
- CDKL3 (cyclin dependent kinase like 3)
- CDKN2D (cyclin dependent kinase inhibitor 2D)
- HUS1 (HUS1 checkpoint clamp component)
- KRT5 (keratin 5)
- KLK13 (kallikrein related peptidase 13)
- TCF12 (transcription factor 12)
- SPATA6 (spermatogenesis associated 6)
- NRXN2 (neurexin 2)
- PRAMEF12 (PRAME family member 12)
- CRK (CRK proto-oncogene, adaptor protein)
- CALU (calumenin)
- KCNS1 (potassium voltage-gated channel modifier subfamily S member 1)
- AGER (advanced glycosylation end-product specific receptor)
- COCH (cochlin)
- SCAMP1 (secretory carrier membrane protein 1)
- DTNA (dystrobrevin alpha)
- CCND2 (cyclin D2)
- MPP3 (MAGUK p55 scaffold protein 3)
- ALPK1 (alpha kinase 1)
- ITGB6 (integrin subunit beta 6)
- TM4SF1 (transmembrane 4 L six family member 1)
- TAF6 (TATA-box binding protein associated factor 6)
- FERMT2 (FERM domain containing kindlin 2)
- ITCH (itchy E3 ubiquitin protein ligase)
- NOX4 (NADPH oxidase 4)
- KRT10 (keratin 10)
- TPI1 (triosephosphate isomerase 1)
- UBAP2L (ubiquitin associated protein 2 like)
- LDLRAP1 (low density lipoprotein receptor adaptor protein 1)
- ZNF132 (zinc finger protein 132)
- LPCAT4 (lysophosphatidylcholine acyltransferase 4)
- PRKCH (protein kinase C eta)
- ARHGDIA (Rho GDP dissociation inhibitor alpha)
- RETSAT (retinol saturase)
- PCLAF (PCNA clamp associated factor)
- KRT19P2 (keratin 19 pseudogene 2)
- HAVCR1 (hepatitis A virus cellular receptor 1)
- PPFIBP2 (PPFIB scaffold protein 2)
- TBXA2R (thromboxane A2 receptor)
- FAM234B (family with sequence similarity 234 member B)
- KLHL20 (kelch like family member 20)
- CAPN10 (calpain 10)
- ADCY9 (adenylate cyclase 9)
- PUS7L (pseudouridine synthase 7 like)
- TRPV6 (transient receptor potential cation channel subfamily V member 6)
- ANAPC5 (anaphase promoting complex subunit 5)
- ITGB5 (integrin subunit beta 5)
- KAT8 (lysine acetyltransferase 8)
- MAPRE3 (microtubule associated protein RP/EB family member 3)
- PTMA (prothymosin alpha)
- APOA1 (apolipoprotein A1)
- CEP72 (centrosomal protein 72)
- LOC100508797
- LTBR (lymphotoxin beta receptor)
- NPAS2 (neuronal PAS domain protein 2)
- NRXN3 (neurexin 3)
- LMX1B (LIM homeobox transcription factor 1 beta)
- IFT20 (intraflagellar transport 20)
- CTRB2 (chymotrypsinogen B2)
- HSPG2 (heparan sulfate proteoglycan 2)
- ID4 (inhibitor of DNA binding 4)
- HUNK (hormonally up-regulated Neu-associated kinase)
- HNRNPH2 (heterogeneous nuclear ribonucleoprotein H2)
- MIS18A (MIS18 kinetochore protein A)
- DYRK3 (dual specificity tyrosine phosphorylation regulated kinase 3)
- PRKX (protein kinase cAMP-dependent X-linked catalytic subunit)
- IL21R (interleukin 21 receptor)
- TOX4 (TOX high mobility group box family member 4)

Down-regulated or lower (148):
AAK1, ABCA5, ABCA6, ACACA, ACO2, ACTL8, ADAMTS2, ADAR, ADH5, AGRP, ALDH4A1, AMDHD2, AMMECR1, AMT, AMZ2, AP1S1, AP1S2, APOC4, APOD, ARHGAP28, ARID5B, ASAP3, ASGR2, ASH1L, ASPH,
ASPHD1, ATP9A, AUP1, BCR, BFAR, BRCA2, BRD4, BSPRY, BTC, BUB1, C14orf93, CA12, CACNG4, CACNG5, CACYBP, CALML5, CCL5, CCNL1, CCT8, CD33, CD6, CD69, CDC25B, CDK6, CDV3,
CEACAM5, CEP83, CFAP410, CHRNA1, CLDN18, CLEC4M, CNOT4, COPS7A, COPZ2, COQ8A, CPNE1, CPNE3, CR2, CREB1, CREBBP, CSNK1A1, CSNK2A1, CT62, CTNND1, CYLD, DNAH3, DSG2, EDNRB, EEF1D, EGR1,
EIF4EBP1, ELAVL4, EML3, EPRS1, ESRP2, ESRRA, EZH1, FAM149B1, FAM163A, FCAR, FGFR2, FKBP4, FOXG1, FXYD5, GFAP, GHRHR, GLP2R, GPR12, GRB10, GTF2E2, H4C4, HADHB, HAND2, HDAC6, HSD17B11,
HTR3B, IARS2, ICAM3, IGFBP1, IPO9, ITPR2, KAT6A, KLHL21, LHX1, LINC00574, MAP4K4, MAPK9, METRN, NALF2, NAXD, NGRN, NOTCH1, NPRL2, NTRK2, NUP93, PAK4, PAX8, PGRMC1, PSMD2, PTK2B,
RAB27A, RAI14, RECK, RHOV, RNMT, RTL10, SDHB, SH3BP5, SKIC2, SLC25A14, SLC75A1, SMC1A, SMIM8, SMNDC1, SORBS3, TBP, TBXA2R, TIMP2, TMEM258, TRIM13, USP14, YJU2, ZNF862
